Organism: Homo sapiens
Source: Enrichr library Ligand Perturbations from GEO
Set type: genes differentially expressed after treatment with a ligand
Resource: http://www.ncbi.nlm.nih.gov/geo/

Up-regulated or higher (362):
ABCE1, ACLY, ACTC1, ACTN1, ADAM19, ADAMTS2, ADO, AEBP1, AHCYL1, AMIGO2, ANGPTL4, ANPEP, AOPEP, ARCN1, ARF4, ARHGEF40, ARPC3, ASAP2, ATP5F1E, ATP5MC3, B4GALT1, BAG3, BASP1, BGN, BHLHE40,
BIRC2, BLOC1S2, BPGM, CALD1, CALM2, CAP1, CAVIN1, CAVIN4, CBFB, CCL2, CCN1, CCN2, CCND1, CCT2, CCT3, CD248, CDH2, CDKN1A, CDKN2B, CEMIP2, CEP170, CHIC2, CHN1, CHORDC1, CLTA,
CMC2, CMPK1, CNN3, COL16A1, COL1A1, COL27A1, COL4A1, COL4A2, COL5A1, COL5A2, COL6A2, COL6A3, COL7A1, COMP, CREB3L1, CREB3L2, CRISPLD2, CSNK2B, CTPS1, CXXC5, CYTOR, DACT1, DCAF6, DCBLD1, DDX1,
DDX21, DDX5, DKK1, DLC1, DNAJA1, DNM1L, DNM3OS, DNTTIP2, DSE, DSP, DUSP1, DYNLT1, EDN1, EFR3A, EGR1, EIF3A, EIF3J, EIF4H, ELK3, ELN, ENC1, EPB41L4A-AS1, ESM1, EVA1A, F3,
FAP, FBLN5, FBN1, FERMT2, FGF2, FHL2, FILIP1L, FN1, FNDC3B, FOXO3, FOXP1, FRMD6, FSTL3, FXYD5, FZD6, GABARAPL1, GADD45A, GADD45B, GALNT10, GEM, GLI2, GLS, GNAS, GNG11, GOLPH3,
GREM1, GTPBP4, HAS2, HBEGF, HERPUD1, HIC1, HIF1A, HLX, HMOX1, HNRNPA3, HNRNPAB, HSP90AB1, HSPA5, HSPE1, ID3, IER2, IER3, IFITM2, IFITM3, IGFBP3, IGFBP7, IL11, IL6, INPP5A, IPO7,
IRF2BP2, IRF2BPL, ITGA2, ITGA5, ITPRIPL2, IVNS1ABP, JUNB, KANK1, KLF10, KLF7, KRT18, KTN1, LARP6, LBH, LEMD3, LHFPL2, LIMS1, LMCD1, LOX, LOXL1, LOXL2, LTBP2, LUZP6, MALSU1, MAP7D1,
MAPK6, MCL1, MEGF6, MFAP2, MICAL2, MIR100HG, MIR21, MIR22HG, MIR503, MIR503HG, MLLT1, MMP2, MSANTD3, MSN, MT-ND2, MT1G, MT1HL1, MT1X, MT2A, MTCH1, MYADM, MYC, MYH9, MYO10, MYOCD,
NAP1L1, NBPF11, NBPF14, NBPF15, NBPF20, NBPF9, NCOR2, NDRG1, NDUFS5, NEDD9, NEK7, NET1, NFKBIZ, NGF, NMD3, NME1, NNMT, NOP58, NOTCH2, NOX4, NPC2, NPTN, NRBF2, NREP, NUAK1,
NUCLEOLIN, OSBPL9, OXTR, P4HA2, PALLD, PDGFA, PDGFRB, PDLIM1, PEA15, PEBP1, PFKFB3, PGRMC2, PITPNB, PITX2, PKD1P1, PLAUR, PLPP4, PMEPA1, PNMA1, POLR1G, POM121C, PPDPF, PRPS1, PRRX2, PRSS23,
PTGS2, PTPRO, PXDC1, PXN, RABGGTB, RAI14, RALA, RALB, RASA1, RBM39, RBMS1, RFLNB, RGPD6, RGPD8, RHOB, RIN2, RND3, RPL36, RPL7L1, RTRAF, SAMD11, SDC1, SEC31A, SEMA7A, SERINC5,
SERPINE1, SERPINE2, SERTAD1, SH3PXD2A, SKI, SKIL, SLC19A2, SLC25A32, SLC2A1, SLC7A5, SMAD7, SMNDC1, SMURF2, SNAI2, SNRPD3, SNX9, SOCS6, SOX4, SPARC, SPDL1, SPHK1, SPIN1, SRP19, SRSF2, SRXN1,
STARD4, STK24, STK38L, TAGLN, TAGLN2, TBPL1, TCF4, TCIM, TEX2, TFB2M, TGFB1, TGFB1I1, TGFBI, TGM2, THBS2, TIMP1, TIMP2, TLCD3A, TMEM204, TMEM41B, TNFAIP6, TNFRSF12A, TNS1, TNS3, TOMM20,
TPM1, TSHZ3, TSPAN13, TSPAN2, TUFT1, UACA, UAP1, UBA2, UBE2NL, UBE2S, UBL3, UCK2, UGDH, ULK1, UTP3, VASN, VDAC2, VDR, VEGFA, VEGFC, VMP1, WNT5B, WSB2, XBP1, XYLT1,
YBX1, YIPF5, YTHDF2, YWHAB, YWHAG, ZEB1, ZFAND5, ZMIZ1, ZNF281, ZNF365, ZNF469, ZYX

Down-regulated or lower (238):
ACKR4, ACTA2, ACTB, ACTG1, ADAMTS1, ADIRF, ADM, AHR, AHRR, AKR1B1, ALDH1A1, ANXA1, ANXA11, ANXA2, ANXA2P2, APCDD1, ARHGAP29, ARID5B, ARL6IP5, ARPC5, ARRDC3, ARRDC4, ATP5F1A, ATP8B1, ATRAID,
B2M, BAG2, BEX3, CAV1, CAV2, CAVIN3, CD63, CD81, CD99, CDC25B, CDC42EP3, CDKN1B, CEBPB, CEBPD, CEMIP, CFL1, CITED2, CKS2, CLIC1, COL1A2, COLEC12, CTSA, DCN, DEK, EEF1A1,
EEF1A1P9, EEF1B2, EEF1G, EFEMP1, EIF2S2, ENO1, ENPP2, EPS8, FHL1, FSTL1, FTH1, FTL, FZD7, GAPDH, GAS1, GCNT1, GJA1, GLUL, GPSM1, H2AZ1, H4C3, HMGB2, HMGN2, HNRNPA1P33, HOXA9,
HSP90AA1, HSPA1A, HSPA1B, HSPA2, IFIT1, IFIT3, IGFBP5, IGFBP6, KDELR3, KITLG, KLF4, KPNA2, KRT19, KRT34, KRTAP1-5, KRTAP2-3, LASP1, LDHA, LGALS1, LGALS3, LIPA, LMNA, LOC728825, LOXL4, LPAR1,
LUM, LY6E, MAB21L1, MACIR, MAGED1, MALAT1, MEIS2, MEST, MKNK2, MMP1, MRGPRF, MRPS24, MT-CO2, MT-ND4, MYL12A, MYOF, NDUFA11, NDUFB6, NEAT1, NID2, NQO1, NR2F1, NR2F2, NTN4, OAZ1,
OSR2, PAPSS2, PBK, PCDH18, PCNA, PCOLCE, PFDN5, PFN2, PGRMC1, PKM, PLAU, POTEKP, PPIA, PPIB, PPP1CC, PRAG1, PRDX1, PRDX6, PSAT1, PTMA, PTMAP5, PTX3, RAB13, RAB32, RAN,
RBBP7, RDH10, RGS2, RGS4, RHOA, RPL10A, RPL11, RPL13, RPL13A, RPL13AP6, RPL18AP3, RPL21, RPL23, RPL23A, RPL27, RPL28, RPL29, RPL3, RPL34, RPL35, RPL39, RPL41, RPL7, RPL9, RPLP0,
RPLP0P6, RPLP1, RPN2, RPS12, RPS13, RPS14, RPS14P3, RPS16, RPS18, RPS19, RPS2, RPS21, RPS25, RPS3A, RPS4X, RPS4Y1, RPS5, RPS6, RPS7, RPS9, RPSA, S100A4, SERPINB2, SFRP1, SH3BGRL3,
SHLD2, SLC35E2B, SLC38A2, SLIT2, SNRPD2, SOCS2, SOCS5, SRP14, STC2, SULF1, SYNC, TCEAL3, TGFBR3, TLE4, TMEM158, TMEM47, TMSB10, TMSB4X, TNFRSF11B, TOB1, TPT1, TRNP1, TSHZ1, TUBA1A, TUBA1B,
TUBB3, TUBB4B, TWIST1, TXNIP, TXNRD1, UBA52, UBB, UBC, UGCG, USP53, XPO6, YWHAQ, ZFP36L2

Set: transforming growth factor-beta_human_fibroblasts_GDS4574_ligand:18
Study: GDS4574
